Gene set: Sodium-Nitrite
Species: Homo sapiens
Database: Enrichr library LINCS L1000 Chem Pert Consensus Sigs
Set type: genes differentially expressed after treatment with a drug or compound
Resource: https://maayanlab.cloud/sigcom-lincs/#/Download

Up-regulated or higher (246):
RSAD2, FZD5, LPAR2, CANT1, CXCL9, MICB, LAT2, WSB2, KCNN2, EDEM1, NUDT9, CD34, IGFBP5, HMMR, ALAS2, SPRY1, LAP3, IFI44, KAT2B, CXCL3, EPHA3, NCOA1, SERPINI1, APOBEC3B, ARL6IP1,
GGH, MAMLD1, MT1F, CST7, HMBS, TNFAIP3, GSTZ1, SSBP2, LMO3, MT1G, CYB5A, WDTC1, SLC6A14, MGP, CXCL1, HBB, PFN2, F3, DNAJB6, TGFBR3, STEAP1, DLST, CXCL10, EMC3, SPATS2L,
CEACAM6, KRT81, CD9, RIPK2, BST2, ERP29, GLRX5, RELB, SERPINB3, SLC6A8, S100A8, DLG5, BANK1, STK38L, LMO4, ACAT2, AMIGO2, XYLT1, TAGLN2, GNAS, UBE3B, NUPR1, ELOVL5, PDHX, EFCAB11,
GSTM3, ADAM15, DNASE2, PI3, PTPRD, ACAA1, TM7SF2, PROM1, TFPI, PRR16, ATP2A2, MAPK1, AHSA1, CCL4, IFITM3, TSPAN31, CITED2, WWC3, DLGAP5, COL15A1, TPX2, CDCA4, MLH1, FABP7, MICAL2,
CCNB1, SPINT2, CLIC2, CXCL8, NKG7, GYG1, LGALS1, OAS1, PRPF4, IFITM1, MT1HL1, ALAD, TFPI2, PHLDA1, PPARG, MPZL2, RNF167, IFI44L, ACTG2, OASL, POSTN, WT1, CDKN2C, ALCAM, HGF,
TMSB15A, ALDH1A3, NUSAP1, PAM, CDKN3, CYP4B1, KRT23, SERPINB4, HLX, TNFAIP2, CD8A, CD99, HERC6, SRPRA, FBXO9, TGFA, SLC4A4, REEP5, LMO2, IFIT2, CAPN6, KYNU, PEG3, PXDN, ADCY3,
SPARCL1, IFIT3, CXCL13, HMGCS1, UNC119B, B3GNT2, C2CD5, PBX3, ADAT1, TRIM29, MT2A, VEGFA, DES, GABRP, CCL8, SLC2A1, ERG28, CCNF, CDKN1B, TRPS1, CHI3L1, SLC4A1, FGFBP1, PPP2R5C, S100A9,
MT1H, SC5D, P3H2, ADAMTS5, TAP1, FZD6, CD59, NDRG2, PCP4, PKIG, NT5E, AK4, CLEC11A, VDAC1, DBI, MSMO1, KRT8, CXCL2, S100A2, EPB42, GPATCH8, YBX3, TMEM47, AHSP, TFRC,
USP18, HMGB3, ALDH5A1, IDO1, SOBP, INHBB, SAMD4A, KRT19, IFIT1, GBE1, PTGER4, SYNGR2, ARG2, LSM3, ATP6V1D, PPOX, GNA11, FRY, GCH1, MYL4, USP13, EIF5, XCL1, COLGALT2, HOMER1,
HSPA8, PNMA8A, APOBEC3G, SPRY2, PTX3, ERI2, CDC20, SQLE, MT1X, SFRP1, RAB25, SEMA3A, MYO5C, THBD, BCL6, S100P, MME, CDC42EP3, MYD88, FJX1, CXCL6

Down-regulated or lower (248):
ABCA8 ABCC1 ABCC4 ACP5 ACVR1 ADH1B ADH5 ADIPOQ AGFG1 AGR2 AKAP12 AKR1B1 AKR1B10 AKR1C1 AKR1C2 AKR1C3 ALDH1A1 ANKEF1 ANKRD27 APOC1 ARHGAP29 ARHGEF3 ASRGL1 ATP1B3 ATRN
BBOX1 BEX1 BRD7 BTBD3 C4BPA CACNA2D2 CASP10 CAVIN1 CD52 CDS2 CELF2 CENPB CES1 CHD4 CHST15 CLEC3B CLIC5 COBL COL9A3 COLEC12 COTL1 CPA3 CPB1 CPS1 CRIP1
CRK CRNKL1 CSK CSNK1A1 CSTA CXCL14 CYB5R2 CYBA CYCS CYP1B1 DAB2 DAPK1 DDX42 DHRS3 DIPK1A DKK3 DRAM1 DSP DSTN DYNLT1 E2F2 ECHDC3 EGFL7 EIF3A EMX2
ERBIN ESF1 ESR1 EZR FGFR3 FHOD1 FKBP1A FYB1 FZD10 GAB2 GAS7 GATA2 GMFB GNG11 GPC3 GPRC5B GSTP1 HEPH HERPUD1 HEY1 HEY2 HMGA1 HOXC10 HSD17B11 HSPA2
IGFBP6 IKZF1 IL17RB IQCK ITGA6 ITGBL1 ITPR3 JAK1 KHDRBS3 KIAA0930 KIF5B KLF2 KLF6 KLHL24 KLK5 KRAS KRT15 L1CAM LAPTM4B LEPR LGALS4 LIMA1 LIMS1 LONP2 LSM5
LTF MAGEB2 MAP4K4 MAP7 MAP7D1 MAPK13 MBP MERTK MEST MET METAP1 MFAP3L MFAP5 MKKS MLPH MRPS2 MSMB MSN MSX1 MTUS1 NAA15 NAE1 NDRG1 NEFH NEFM
NHERF1 NLRP2 NME4 NOP56 NQO1 NRCAM NSFL1C NSG1 NSMF OGT OLFM1 PAEP PANK2 PAPSS1 PCK1 PCNA PCSK5 PDE4A PDK4 PIK3IP1 PLCB1 PLEKHM1 PLXNC1 PNKP PPIB
PPP1R26 PRG2 PRODH PTGDS PVALB RAB40B RARRES2 REC8 RETREG1 RHOB RORA RPS27L RPS6KA5 RRBP1 RUFY3 S100A10 SCGB1A1 SCGB1D2 SCGB2A1 SCGB2A2 SCGN SDC1 SEC16A SEC24D SFRP4
SFTPA2 SH3BP4 SIRPA SLAMF7 SLC16A6 SLCO3A1 SLCO4A1 SNRPB SNRPB2 SNX5 SOX17 SOX9 SPEN SPINK2 SRC SRPK2 ST6GAL1 ST6GALNAC2 STAT6 STK10 SULT1C2 SUPV3L1 SYT1 TBC1D9 TBP
TFF1 TFF3 THAP11 TIAM1 TIMP3 TMEM123 TPD52 TPD52L1 TPPP3 TSPAN8 TUBB2B TULP4 UBQLN2 UXS1 VAT1 VIM VPS16 WASHC4 WIPI1 WSB1 ZDHHC11 ZNF12 ZNF586
